SGK3 knockdown 96h HT29
Homo sapiens, Enrichr library L1000 Kinase and GPCR Perturbations

Set type: genes differentially expressed after knockdown, knockout, mutation or overexpression of the named gene
Resource: https://clue.io/

Up-regulated or higher (300):
CYBC1, ETV3, NPHS1, FCAR, DPH2, GNL3L, GP6, ACSL6, ABCC5, CFAP410, EDN2, BORCS8, AHDC1, RBM3, UBR4, CRISP1, BTBD7, LOC100131532, EPHA3, GMPPA, VPS53, GTF2E1, CIC, PPARA, WTAP,
QRSL1, NFS1, MCCC1, DNAJB2, ATP6V0E1, PLPBP, AP2M1, BTAF1, HLA-DRA, TDRD1, IL17RC, RXFP3, RPL41, RPS4X, INTS7, BTN3A2, TSKS, RPL30, STC2, RGS2, EDEM2, COA4, TOGARAM1, ERBB3, FGF22,
UBQLN3, COPZ2, UBA7, RPL7A, ABCB9, XPA, DAPP1, RPS13, AMN, KDM4A, CASP3, E2F2, KLHL29, RALGPS2, GFOD1, EIF4A1, SEMA4G, KDM5A, ASMTL, NECTIN1, ETV2, SEC31A, LINC01963, RPS12, NFIC,
IL9, PABPC1, SCT, PDE6A, BPNT2, VIL1, CNOT4, LZTS3, EAPP, ARID5B, DNALI1, OR7C2, GAGE1, CLUL1, SLC5A12, ITPA, TOB2, FARSA, GPC4, ABHD18, PSMC4, TLX2, IPO4, RPS27, MOG,
L2HGDH, FOXO4, RBMS3, MNAT1, CDH18, TSPAN2, PDK3, HOOK1, TENM4, NDUFA10, HDC, HSPA9, FGFR4, CSNK1G1, SSTR5, KHDRBS1, SLC34A2, STARD3, SDF2, HDLBP, NCOA3, PPFIA3, CAPN10, ZNF225, TAPT1,
CADM4, NXF2, IRGC, PKN2, KIF21B, IL12RB2, CDK7, PIGR, CYP2C18, GH2, FOSL2, CARF, CGRRF1, CSH1, PMEPA1, FNDC3B, HOXA7, SLC25A42, ELN, NR5A1, MUC7, LAMC2, DDX27, DLST, GSK3B,
HDAC11, STAMBP, PGK2, IDH3B, MRPS18B, MROH7, XPNPEP1, KEAP1, RGS6, SMCP, PRDM8, LPCAT3, SAV1, VGLL4, STAM2, TSG101, RAP1GAP, GRM8, NOC4L, RBM42, NPAS1, ADGRG3, DNASE1, ZXDB, KRT19P2,
PPIL6, RTF2, TPP2, SLC4A1, TAS2R7, CCDC69, EXOSC2, SCN10A, OPRK1, TRIP11, CSHL1, MRPS12, MCOLN1, BRF2, CFAP45, FGF8, WDR74, LOC100131298, SRC, CCDC92, MCF2L-AS1, HCG4, TRIM28, WSCD2, HDGFL3,
RPS18, DTNB, EFCAB6, TEX11, CSH2, ARL6IP4, MAP2K3, GPR107, MCTP2, RIN1, AIRE, PGAP3, MAN2B1, INHBA, CACNA1B, RBMX2, POMGNT1, RPLP1, TNP1, VIP, JAM3, FICD, YIPF2, EMC9, POMT2,
RCAN3, BAZ2B, RECQL, FLT4, AIP, RAB1B, RAPSN, SLC2A4, BCL2L14, ELOVL5, RPN1, C2CD2, CD28, RPL23A, KLHL11, HTR6, POGZ, CTNNA3, DBN1, TREX2, ZBTB35, NPIPB3, ACTG1, ENOX2, CTSL,
USPL1, VPS16, VEZT, EEF1A1, RANBP10, TCL6, SLC6A13, HCRTR1, TULP2, EIF4EBP1, ATP6V0D1, GNL2, ELOA, RNGTT, HSPBAP1, LEPROT, PABPN1, COX6A1, OLR1, NR4A1, USP8, AKR1C2, YJU2, DNAAF8, BAIAP2,
CCT7, BAD, SULT1A1, WDR83OS, FKBP14, FBXL2, SHH, YJU2B, MUC13, HMGB3P1, EML3, ENTPD7, SLC50A1, GRPEL1, NRG2, NMT1, ZBTB32, IBA57, KIR2DL2, XBP1, RPL13P5, MYO1C, MRPL17, ITCH, HRH1

Down-regulated or lower (300):
AP4E1 ATXN10 RBL1 RASGRF1 UBA5 RBM12B-AS1 H2BC11 H2AJ GOLGA6A PAFAH1B1 PRMT8 PCLO CHST10 RPRD1A FXR1 MAP7D3 CCDC71 HEXA-AS1 DCT NBR2 RRP1 PVT1 WDR19 APOL5 RFXAP
NUP85 ADARB1 SUV39H2 WDR4 VPS13D PPP5C DIAPH2-AS1 SUMO1 RGSL1 SH3BP2 MGMT GABRA3 UNC93A VPS26A RNFT1 PYGO1 CFAP74 NUP160 AZGP1P1 TINF2 GABPB1-IT1 WDR33 SRPRA CEP41 ZFPL1
LSM1 TMEM50A PAX6 CHEK1 CARM1 CUL5 PROP1 TRMT9B PBOV1 APPBP2 MAN1A2 JAK3 ZNF639 GRK4 ASMT TCERG1 DMD DHFR SLC5A7 DNAJC11 H1-10 ITGB1BP1 CDC6 YEATS4 DLGAP2
TIA1 GSN-AS1 RALA EPB41L2 SYN1 DUSP8 NHERF2 MSH4 UBE2L3 CDC37L1 RBM12 RLBP1 PAX3 ERCC6L ZNF174 NEK2 TWF1 GREB1 EPHB4 LRP4 RRH DUS4L EXO1 CCDC82 PRPS1L1
PRRC2A MRS2 DNAH2 NEMP1 IKZF4 IQCH ZFP37 ADRA1A ADAM18 VDAC3 ASF1B REST KRT81 OR2B6 PRMT2 DR1 GYPE ROBO4 WNT3 HOXC8 SLC49A3 CNGB1 PCDHGA3 TUBA8 KLHDC10
CPA4 ZNF507 HSPA8 NRXN3 ECE1 CYB561 SLCO2B1 NUP50 GEMIN4 COMMD4 CYP1A2 MTOR CARD8 STK25 NRP2 POU2F3 NCK1 AFF2 CASQ1 NTN1 SPTLC3 PPP2R5A SH3GL3 KCNK15 HMG20B
RFC2 SRD5A2 PCDH11X PSMD5 SLC24A1 NTNG1 SLC9A6 LATS1 GGA2 NRP1 DNASE1L1 ADAM17 NSD2 SLC4A10 ULK2 TAL1 OPRM1 DPYD GNAS HOXB3 LOC100506162 KIR2DL3 RRP1B ATXN2 MYO5A
CCIN ATP13A2 ACHE EMC8 CHD9 EFR3B CD44 SPATA6L ARL5A LCOR RFC5 BAZ1B LTB4R2 RTEL1 PTGDR CHRNA9 NHLRC2 IFNA10 BPNT1 UMPS CDC25C BMP2K OR3A1 NPPA CCNP
IGHA1 IFT57 DKFZP434A062 ZNF682 RPGRIP1L LOC100130331 MAPT CDK2 RALBP1 ADNP TAS2R13 ZNF770 ARC GINS3 PRO2012 TAP2 SAFB LOC100507164 MADCAM1 CDC23 CENPN USP34 POLR1G VARS1 HYDIN
GABRG3 PRKAR1B INSL6 FIRRM HLA-A CSTPP1 PRKAR1A NAG18 QRICH1 COQ10B KCNC4 CRHR2 SLC25A30 H3C7 ZCCHC2 HLA-DOA REEP5 GALNT11 OR1D2 FOSL1 TBC1D9B THOC5 PIGQ HERC1 GJC2
NDUFAF5 RIF1 ADAM5 KRT83 HIF3A PRP4K CDC45 TMPO DNAJC8 BORCS6 RASGRP2 CDC42 MPHOSPH9 HTR3A ELOVL6 NPAP1 ASF1A SCAND2P POPDC2 KIR3DX1 OR2B2 HTT DENND1C KIR2DS1 SRD5A3
ARB2A REG1CP RB1 ZNF273 HDAC3 KCNJ1 MRPS2 SYCP1 ZNF442 B3GALT1 PPP1R2C GEMIN8 FNDC8 RNASEH2B FSCN3 ULBP1 ITGA2B RAD21L1 OR52A1 POLR3F UBAP1 PANK2 CCNK EGFL6 KIR2DL5A
